UBXN6
Homo sapiens, CM4AI KOLF21J CRISPRi Gene Perturbation Atlas, Harmonizome

Up-regulated genes (190):
ABCF1, ACADSB, ACSM4, ACY3, AIP, AKR1B15, ALDH3A1, ANXA2R, ANXA5, APOH, ARMH2, ASB4, ASGR2, AVPR1B, AWAT2, BHLHA9, BLCAP, BOLA2, C2orf66, CABCOCO1, CARD16, CARD9, CARNS1, CD69, CDH5,
CHADL, CLDN22, CLEC20A, CLEC4C, CLIC5, CPSF4L, CRH, CSPG4, CSRP3, CST4, CST7, CXCL2, DBH, DEFB108B, DEFB109B, DES, DLX2, DLX5, DMBX1, DMRTA1, DPEP2, DSG3, DUOX2, EAF2, EFCAB10,
EIF4G1, ELAVL4, ERICH3, ERMN, ERN1, EXOC6B, F2RL3, FADS6, FAM9B, FGF17, FNDC1, FOLR1, FRMD6, FRMD7, GFRAL, GHITM, GJB6, GLIPR1L2, GMNC, GPBP1L1, GPR132, GPR50, GPR52, GPR55, GPS1,
GRAPL, GRXCR2, H3C14, HBM, HEPN1, HKDC1, HLX, HRCT1, IQGAP3, IRF7, IZUMO4, KANSL3, KCNA2, KCNC2, KCNJ18, KCTD4, KNOP1, KRTAP7-1, LCN12, LHFPL7, LHX6, LILRB5, LIMD2, LOC112694756, LOC122319696,
LRG1, LRRC25, LSM7, LTC4S, LYRM7, MARCKSL1, MC1R, MCHR2, MCTS1, MEIG1, MMP12, MSH2, MSLN, NARF, NCF1, NDN, NDUFB5, NFIL3, NOBOX, NR1H4, NR4A3, NRAP, NUTM2D, OASL, OCM2,
OR2AG1, OR2L2, OR51B5, OR51L1, OR6C68, PADI4, PCDHGA10, PDK4, PHF24, PKD1L1, PKD2L1, PKDREJ, PLIN1, POPDC2, PPIL3, PPP4R3A, PRDM7, PRPH, RTN4RL1, RUNDC3B, S1PR5, SLC38A9, SLC4A1, SLC6A4, SMPD2,
SPACA5, SPATA31H1, SPRR2G, SQOR, SRD5A2, SRPK3, ST14, STAP1, STYXL1, TCAF2, TCEAL3, TCF23, TDRD10, THBS2, THUMPD2, TIPE2, TLX2, TMEM191B, TMEM244, TNMD, TNRC6B, TRADD, TREML1, TRIM31, TRIM42,
TRIM68, TSPAN19, TUBA4A, TWNK, VLDLR, WDFY1, WNT16, WWP2, ZAP70, ZBTB8A, ZCCHC12, ZNF208, ZNF257, ZNF33B, ZNF618
